Gene set: BRD-A04172077_NP-002491_HA1E_6.0_h_10.0_um
Species: Homo sapiens
Database: Harmonizome dataset LINCS L1000 CMAP Signatures of Differentially Expressed Genes for Small Molecules
Set type: small molecule perturbation
Association: gene-small molecule associations by differential expression of gene following small molecule perturbation
Measurement: gene expression by L1000 assay

Increased expression (88):
- SCG2 (secretogranin II)
- RAMP1 (receptor activity modifying protein 1)
- INA (internexin neuronal intermediate filament protein alpha)
- MMP10 (matrix metallopeptidase 10)
- FBN2 (fibrillin 2)
- COL4A5 (collagen type IV alpha 5 chain)
- MMP9 (matrix metallopeptidase 9)
- DIPK1A (divergent protein kinase domain 1A)
- ACKR3 (atypical chemokine receptor 3)
- ITGA4 (integrin subunit alpha 4)
- PRKAR2B (protein kinase cAMP-dependent type II regulatory subunit beta)
- CAMK2N1 (calcium/calmodulin dependent protein kinase II inhibitor 1)
- MANSC1 (MANSC domain containing 1)
- RGCC (regulator of cell cycle)
- RPS21 (ribosomal protein S21)
- GUCY1B1 (guanylate cyclase 1 soluble subunit beta 1)
- PLAU (plasminogen activator, urokinase)
- ADAM9 (ADAM metallopeptidase domain 9)
- ALDH5A1 (aldehyde dehydrogenase 5 family member A1)
- COXFA4L2 (cytochrome c oxidase hypoxia associated subunit FA4L2)
- ST14 (ST14 transmembrane serine protease matriptase)
- NMU (neuromedin U)
- CERS6 (ceramide synthase 6)
- CHGB (chromogranin B)
- A2M (alpha-2-macroglobulin)
- CAV1 (caveolin 1)
- GM2A (ganglioside GM2 activator)
- NSG1 (neuronal vesicle trafficking associated 1)
- IGFBP2 (insulin like growth factor binding protein 2)
- TFAP2A (transcription factor AP-2 alpha)
- LTB (lymphotoxin beta)
- TPP1 (tripeptidyl peptidase 1)
- PCK1 (phosphoenolpyruvate carboxykinase 1)
- 1060P11.3
- C3 (complement C3)
- F11R (F11 receptor)
- HOXB2 (homeobox B2)
- HLA-DQB1 (major histocompatibility complex, class II, DQ beta 1)
- FOXF1 (forkhead box F1)
- CAV2 (caveolin 2)
- MAP7 (microtubule associated protein 7)
- WASF1 (WASP family member 1)
- RAPGEF5 (Rap guanine nucleotide exchange factor 5)
- RARRES2 (retinoic acid receptor responder 2)
- RNF128 (ring finger protein 128)
- MAN1A1 (mannosidase alpha class 1A member 1)
- EGLN3 (egl-9 family hypoxia inducible factor 3)
- CPM (carboxypeptidase M)
- STEAP1 (STEAP family member 1)
- SLC16A1 (solute carrier family 16 member 1)
- VWA5A (von Willebrand factor A domain containing 5A)
- MXRA5 (matrix remodeling associated 5)
- SNX10 (sorting nexin 10)
- TOX3 (TOX high mobility group box family member 3)
- CXCL1 (C-X-C motif chemokine ligand 1)
- TMEM158 (transmembrane protein 158)
- PRAME (PRAME nuclear receptor transcriptional regulator)
- FGFR3 (fibroblast growth factor receptor 3)
- COL1A2 (collagen type I alpha 2 chain)
- SST (somatostatin)
- CA9 (carbonic anhydrase 9)
- GPM6A (glycoprotein M6A)
- REG1A (regenerating family member 1 alpha)
- TPD52 (tumor protein D52)
- RUBCNL (rubicon like autophagy enhancer)
- H1-2 (H1.2 linker histone, cluster member)
- TRHDE (thyrotropin releasing hormone degrading enzyme)
- CD47 (CD47 molecule)
- MAOA (monoamine oxidase A)
- BCHE (butyrylcholinesterase)
- QPCT (glutaminyl-peptide cyclotransferase)
- PLS1 (plastin 1)
- PTGS1 (prostaglandin-endoperoxide synthase 1)
- SPINT1 (serine peptidase inhibitor, Kunitz type 1)
- TMEM14B (transmembrane protein 14B)
- BPHL (biphenyl hydrolase like)
- CAP2 (cyclase associated actin cytoskeleton regulatory protein 2)
- TM7SF3 (transmembrane 7 superfamily member 3)
- HMGA1 (high mobility group AT-hook 1)
- FLT1 (fms related receptor tyrosine kinase 1)
- VNN1 (vanin 1)
- HLA-DQA1 (major histocompatibility complex, class II, DQ alpha 1)
- COL11A1 (collagen type XI alpha 1 chain)
- ALDH3A2 (aldehyde dehydrogenase 3 family member A2)
- RGS10 (regulator of G protein signaling 10)
- AEBP1 (AE binding protein 1)
- NETO2 (neuropilin and tolloid like 2)
- SERPINF1 (serpin family F member 1)

Decreased expression (130):
- ACBD3 (acyl-CoA binding domain containing 3)
- ADAMTS5 (ADAM metallopeptidase with thrombospondin type 1 motif 5)
- ADNP (activity dependent neuroprotector homeobox)
- ADO (2-aminoethanethiol dioxygenase)
- AKAP12 (A-kinase anchoring protein 12)
- AOPEP (aminopeptidase O (putative))
- ARHGEF2 (Rho/Rac guanine nucleotide exchange factor 2)
- ARID4B (AT-rich interaction domain 4B)
- ARPC5L (actin related protein 2/3 complex subunit 5 like)
- ASXL2 (ASXL transcriptional regulator 2)
- AURKA (aurora kinase A)
- BARD1 (BRCA1 associated RING domain 1)
- BLCAP (BLCAP apoptosis inducing factor)
- BRD3 (bromodomain containing 3)
- CBR3 (carbonyl reductase 3)
- CDC25B (cell division cycle 25B)
- CDC42EP4 (CDC42 effector protein 4)
- CDC6 (cell division cycle 6)
- CDCA4 (cell division cycle associated 4)
- CDK7 (cyclin dependent kinase 7)
- CDKN1A (cyclin dependent kinase inhibitor 1A)
- CEBPB (CCAAT enhancer binding protein beta)
- CENPA (centromere protein A)
- CHD1 (chromodomain helicase DNA binding protein 1)
- CLU (clusterin)
- CRYAB (crystallin alpha B)
- CSRP1 (cysteine and glycine rich protein 1)
- CXCL12 (C-X-C motif chemokine ligand 12)
- DBF4 (DBF4-CDC7 kinase regulatory subunit)
- DHRS2 (dehydrogenase/reductase 2)
- DICER1 (dicer 1, ribonuclease III)
- DKK1 (dickkopf Wnt signaling pathway inhibitor 1)
- DLC1 (DLC1 Rho GTPase activating protein)
- DNAJB1 (DnaJ heat shock protein family (Hsp40) member B1)
- DUSP5 (dual specificity phosphatase 5)
- DYRK1A (dual specificity tyrosine phosphorylation regulated kinase 1A)
- EED (embryonic ectoderm development)
- EEIG1 (estrogen-induced osteoclastogenesis regulator 1)
- EFS (embryonal Fyn-associated substrate)
- EIF5 (eukaryotic translation initiation factor 5)
- EPHB3 (EPH receptor B3)
- FABP4 (fatty acid binding protein 4)
- FBXL12 (F-box and leucine rich repeat protein 12)
- FOXO1 (forkhead box O1)
- FOXO3 (forkhead box O3)
- FZD7 (frizzled class receptor 7)
- GABRP (gamma-aminobutyric acid type A receptor subunit pi)
- GPX7 (glutathione peroxidase 7)
- GRSF1 (G-rich RNA sequence binding factor 1)
- H1-0 (H1.0 linker histone)
- HK1 (hexokinase 1)
- HMOX1 (heme oxygenase 1)
- HNRNPA1 (heterogeneous nuclear ribonucleoprotein A1)
- HNRNPD (heterogeneous nuclear ribonucleoprotein D)
- HOXA10 (homeobox A10)
- HOXA5 (homeobox A5)
- HOXC6 (homeobox C6)
- HSPA1A (heat shock protein family A (Hsp70) member 1A)
- HSPA8 (heat shock protein family A (Hsp70) member 8)
- ID2 (inhibitor of DNA binding 2)
- IER2 (immediate early response 2)
- IGFBP4 (insulin like growth factor binding protein 4)
- INPP1 (inositol polyphosphate-1-phosphatase)
- JADE1 (jade family PHD finger 1)
- JMJD6 (jumonji domain containing 6, arginine demethylase and lysine hydroxylase)
- KANK1 (KN motif and ankyrin repeat domains 1)
- KLF4 (KLF transcription factor 4)
- KLHL9 (kelch like family member 9)
- KRT14 (keratin 14)
- KRT17 (keratin 17)
- KRT7 (keratin 7)
- MAP4K4 (mitogen-activated protein kinase kinase kinase kinase 4)
- MARCKS (myristoylated alanine rich protein kinase C substrate)
- MIOS (meiosis regulator for oocyte development)
- MSH6 (mutS homolog 6)
- MT1X (metallothionein 1X)
- MYBPC1 (myosin binding protein C1)
- N4BP2L2 (NEDD4 binding protein 2 like 2)
- NAV2 (neuron navigator 2)
- NET1 (neuroepithelial cell transforming 1)
- NFIL3 (nuclear factor, interleukin 3 regulated)
- NOTCH2 (notch receptor 2)
- NOTCH2NLA (notch 2 N-terminal like A)
- OSER1 (oxidative stress responsive serine rich 1)
- PAX8 (paired box 8)
- PCM1 (pericentriolar material 1)
- PIK3R1 (phosphoinositide-3-kinase regulatory subunit 1)
- PLPP3 (phospholipid phosphatase 3)
- PPIF (peptidylprolyl isomerase F)
- PTX3 (pentraxin 3)
- RAD9A (RAD9 checkpoint clamp component A)
- RASA1 (RAS p21 protein activator 1)
- RBMS1 (RNA binding motif single stranded interacting protein 1)
- RPP38 (ribonuclease P/MRP subunit p38)
- RUFY3 (RUN and FYVE domain containing 3)
- RXRA (retinoid X receptor alpha)
- SASH1 (SAM and SH3 domain containing 1)
- SCGB2A2 (secretoglobin family 2A member 2)
- SET (SET nuclear proto-oncogene)
- SETD5 (SET domain containing 5)
- SFRP1 (secreted frizzled related protein 1)
- SHOC2 (SHOC2 leucine rich repeat scaffold protein)
- SLC5A3 (solute carrier family 5 member 3)
- SLPI (secretory leukocyte peptidase inhibitor)
- SMAD1 (SMAD family member 1)
- SNX11 (sorting nexin 11)
- SOBP (sine oculis binding protein homolog)
- SOX4 (SRY-box transcription factor 4)
- SPHK1 (sphingosine kinase 1)
- SPTLC2 (serine palmitoyltransferase long chain base subunit 2)
- SUV39H1 (SUV39H1 histone lysine methyltransferase)
- TCF7L2 (transcription factor 7 like 2)
- TCN1 (transcobalamin 1)
- TDP1 (tyrosyl-DNA phosphodiesterase 1)
- TGFBR3 (transforming growth factor beta receptor 3)
- TIMM9 (translocase of inner mitochondrial membrane 9)
- TMPO (thymopoietin)
- TNFAIP2 (TNF alpha induced protein 2)
- TNPO1 (transportin 1)
- TRIM29 (tripartite motif containing 29)
- TSC22D2 (TSC22 domain family member 2)
- UAP1L1 (UDP-N-acetylglucosamine pyrophosphorylase 1 like 1)
- UMPS (uridine monophosphate synthetase)
- USP1 (ubiquitin specific peptidase 1)
- VCAN (versican)
- WAC (WW domain containing adaptor with coiled-coil)
- WEE1 (WEE1 G2 checkpoint kinase)
- XBP1 (X-box binding protein 1)
- ZBTB35 (zinc finger and BTB domain containing 35)
- ZDHHC6 (zDHHC palmitoyltransferase 6)
